CPC014 A549 24H-BRD-K07061353-10.0
Homo sapiens, Enrichr library LINCS L1000 Chem Pert

Set type: genes differentially expressed after treatment with a drug or compound
Resource: https://clue.io/

Up-regulated or higher (97):
- ITCH (itchy E3 ubiquitin protein ligase)
- ITIH4 (inter-alpha-trypsin inhibitor heavy chain 4)
- PLA2G2E (phospholipase A2 group IIE)
- RBMS1 (RNA binding motif single stranded interacting protein 1)
- HSPA13 (heat shock protein family A (Hsp70) member 13)
- ZNF93 (zinc finger protein 93)
- CYP2A7P1 (cytochrome P450 family 2 subfamily A member 7 pseudogene 1)
- ARHGAP33 (Rho GTPase activating protein 33)
- ALG12 (ALG12 alpha-1,6-mannosyltransferase)
- ZZEF1 (zinc finger ZZ-type and EF-hand domain containing 1)
- ATP2B1 (ATPase plasma membrane Ca2+ transporting 1)
- IGHM (immunoglobulin heavy constant mu)
- EHD2 (EH domain containing 2)
- USP14 (ubiquitin specific peptidase 14)
- NOX4 (NADPH oxidase 4)
- CASC3 (CASC3 exon junction complex subunit)
- RAD50 (RAD50 double strand break repair protein)
- ZNHIT1 (zinc finger HIT-type containing 1)
- IGFBP1 (insulin like growth factor binding protein 1)
- STAT3 (signal transducer and activator of transcription 3)
- KRT19P2 (keratin 19 pseudogene 2)
- TAPBPL (TAP binding protein like)
- ZNHIT6 (zinc finger HIT-type containing 6)
- POLR1HASP (POLR1H antisense, pseudogene)
- ADAMTS7 (ADAM metallopeptidase with thrombospondin type 1 motif 7)
- LSM14A (LSM14A mRNA processing body assembly factor)
- ACOX1 (acyl-CoA oxidase 1)
- KLHL27 (kelch like family member 27)
- IQGAP1 (IQ motif containing GTPase activating protein 1)
- CAMK2G (calcium/calmodulin dependent protein kinase II gamma)
- CUL5 (cullin 5)
- ZSCAN16 (zinc finger and SCAN domain containing 16)
- LMO4 (LIM domain only 4)
- DDB1 (damage specific DNA binding protein 1)
- CWH43 (cell wall biogenesis 43 C-terminal homolog)
- MOB1A (MOB kinase activator 1A)
- ADAMTS8 (ADAM metallopeptidase with thrombospondin type 1 motif 8)
- PPP1R17 (protein phosphatase 1 regulatory subunit 17)
- CEP164 (centrosomal protein 164)
- ZP2 (zona pellucida glycoprotein 2)
- ENPP4 (ectonucleotide pyrophosphatase/phosphodiesterase 4)
- EPS15 (epidermal growth factor receptor pathway substrate 15)
- ITGB5 (integrin subunit beta 5)
- SPR (sepiapterin reductase)
- PPP2R5D (protein phosphatase 2 regulatory subunit B'delta)
- ZPBP (zona pellucida binding protein)
- LIG3 (DNA ligase 3)
- CYP2A7 (cytochrome P450 family 2 subfamily A member 7)
- ZYX (zyxin)
- DNAJC24 (DnaJ heat shock protein family (Hsp40) member C24)
- KDM4A (lysine demethylase 4A)
- NPRL3 (NPR3 like, GATOR1 complex subunit)
- CD163 (CD163 molecule)
- EN1 (engrailed homeobox 1)
- OLFML2B (olfactomedin like 2B)
- TBX10 (T-box transcription factor 10)
- PDE4DIP (phosphodiesterase 4D interacting protein)
- APOE (apolipoprotein E)
- SNRPD3 (small nuclear ribonucleoprotein D3 polypeptide)
- PIGF (phosphatidylinositol glycan anchor biosynthesis class F)
- PCMT1 (protein-L-isoaspartate (D-aspartate) O-methyltransferase)
- ZNHIT2 (zinc finger HIT-type containing 2)
- HTR3A (5-hydroxytryptamine receptor 3A)
- OTOF (otoferlin)
- G3BP1 (G3BP stress granule assembly factor 1)
- CCND2 (cyclin D2)
- ATXN2L (ataxin 2 like)
- URI1 (URI1 prefoldin like chaperone)
- TMEM63A (transmembrane protein 63A)
- GINS3 (GINS complex subunit 3)
- PRNP (prion protein (Kanno blood group))
- ZSCAN12 (zinc finger and SCAN domain containing 12)
- NTRK2 (neurotrophic receptor tyrosine kinase 2)
- DAP (death associated protein)
- ZRSR2 (zinc finger CCCH-type, RNA binding motif and serine/arginine rich 2)
- IPPK (inositol-pentakisphosphate 2-kinase)
- GP5 (glycoprotein V platelet)
- CDC40 (cell division cycle 40)
- PTPRB (protein tyrosine phosphatase receptor type B)
- WSB1 (WD repeat and SOCS box containing 1)
- P4HTM (prolyl 4-hydroxylase, transmembrane)
- CD47 (CD47 molecule)
- ARHGAP35 (Rho GTPase activating protein 35)
- ICOS (inducible T cell costimulator)
- TDRD3 (tudor domain containing 3)
- ZNF79 (zinc finger protein 79)
- GREM1 (gremlin 1, DAN family BMP antagonist)
- INF2 (inverted formin 2)
- PTPRK (protein tyrosine phosphatase receptor type K)
- ZNF783 (zinc finger protein 783)
- ABCF1 (ATP binding cassette subfamily F member 1)
- TFEB (transcription factor EB)
- SHTN1 (shootin 1)
- SRSF11 (serine and arginine rich splicing factor 11)
- GLUL (glutamate-ammonia ligase)
- GUF1 (GTP binding elongation factor GUF1)
- CTDSPL (CTD small phosphatase like)

Down-regulated or lower (90):
AAK1, ADAM11, ADAMTS9, ALAD, ALDH9A1, ALDOA, ALOX5AP, AP3S2, ARFIP2, ARMH3, ARNT2, ART1, ASH1L, ASRGL1, ASXL1, ATG12, ATP6V1D, ATP9A, AURKA, B3GALT1, B4GALT3, BCAT2, BECN1, BMP3, BRCA2,
C1QB, C6orf62, CACNA1I, CALD1, CARMIL1, CASKIN2, CCL5, CCNC, CD55, CD8B, CDC14B, CDK10, CIAO3, CLEC1B, COPZ2, CORT, COTL1, CPNE6, CRB1, CREB1, CYP2D6, DEGS1, DENR, DNAJC12, DNAJC4,
DNTTIP2, DSG2, ECEL1, EIF4B, EPHB2, EPS8L1, FAM120A, FKBP4, FN1, FRAT1, GABRA4, GBP2, GFI1B, GJB5, GLP2R, GNG5, GPRASP3, GTF2E2, H2AC11, HEMK1, HNRNPH2, IQGAP1, KIFBP, LST1, METRN,
NGRN, OXSM, PGM1, PLOD3, PROS1, RBM15B, RNH1, SATB1, SKP1, SOCS2, SOX11, STAT5B, STX1A, TGFBR2, UBE2J1
